# Genes Up-Regulated In Nicotinamide Treated STHdhQ111 Vs Control GSE129143

Organism: Mus musculus
Source: Enrichr library HDSigDB Mouse 2021
Set type: gene signatures collected for Huntington's disease research
Resource: https://www.hdinhd.org/

Genes (170):
Akr1b7 Anapc13 Apod Arl3 Atp6v1f B2m Banf1 Bnip1 Brix1 Btg1 Cavin3 Cbr1 Cd80 Cdc26 Cdk4 Cdpf1 Cenpt Cmc1 Cnpy4 Commd6 Crip2 Csnk1e Cst3 Ctdnep1 Ctu2
Cutc Dap Dcps Dnajc17 Dnajc7 Dpm1 Dpm2 Drg2 Dtd2 Dynlrb1 Eci1 Eef1akmt4 Efemp2 Eif3g Elob Emg1 Emp3 Enkd1 Eno3 Eola1 Ergic3 Fkbp11 Fosl1 Fxyd5 Gar1
Gem Gpx1 Gsdme Gtf3a Higd2a Hmga1 Hmgn3 Hnrnpa1 Hnrnpa3 Hoxb8 Hsd17b10 Ifnar2 Ift22 Igfbp7 Il1rn Ino80b Itm2b Josd2 Kat8 Kctd5 Krtcap2 Ldhb Lmo4 Lsm7 Luc7l3
Macroh2a2 Malat1 Med10 Mfap5 Mmp19 Mphosph8 Mrpl24 Mrpl27 Mrpl36 Mrpl38 Mrpl53 Mrpl54 Mrps15 Mrps6 Mterf4 Naca Nat9 Ndufa1 Nenf Nfu1 Nol12 Npdc1 Nsrp1 Nsun5 Nthl1
Nudt8 Nudt9 Osr1 Ovca2 Pak1ip1 Pcdhgc4 Pcolce Pdgfa Pdlim7 Pdrg1 Pfdn2 Phpt1 Plaat3 Plscr3 Polr2d Polr2f Prmt1 Prr13 Prrg2 Psmc3ip Ptp4a3 Rab24 Ramp3 Rcn3 Rexo2
Rilpl1 Rpl10a Rpl36 Rpl37rt Rps13 Rps19bp1 Rps28 Rsl24d1 Rusc1 Sbds Sdf2l1 Selenom Selenow Sgf29 Siva1 Slc25a28 Slc33a2 Slc50a1 Snx15 Spint2 Sra1 Srsf4 St3gal6 Stambpl1 Svbp
Tagln2 Tap1 Timmdc1 Tmbim4 Tmed1 Tmem158 Tnfrsf11a Tpm1 Tsfm Twist1 Uba52 Ubl5 Utp23 Vamp5 Vim Vkorc1 Zc3h11a Zcchc10 Zfpl1 Zfyve19

Study: GSE129143
